BRD-K45044657_-666_A375_6.0_h_10.0_um
Homo sapiens, Harmonizome dataset LINCS L1000 CMAP Signatures of Differentially Expressed Genes for Small Molecules

Set type: small molecule perturbation
Association: gene-small molecule associations by differential expression of gene following small molecule perturbation
Measurement: gene expression by L1000 assay

Increased expression (98):
MGP, IGFBP7, CMAHP, CRYAB, KRT23, FILIP1L, DCN, LAPTM4B, A2M, ALCAM, PRAME, SMAD3, ABLIM1, PRKACB, CD55, DUSP6, TIMP3, PLAU, NIT1, CD58, FADS2, PHLDA1, SFRP4, ACTG2, RBP1,
PHLDA2, KRT18, PERP, RGCC, SYNM, H1-2, CCNG2, SOX9, WFDC1, SCGB2A1, SPRED2, CAMK2N1, CCN2, LGALS1, ALOX5AP, MYH11, ANXA4, S100A8, KRT19, IER3, RGS16, TPD52, SCGB1D2, PALLD, F2RL1,
LMO3, CCNA1, ATF3, CRABP2, ECM1, IGFBP3, LYZ, KRT5, THBS2, ADGRF5, PMAIP1, NFIL3, IL32, ADGRG6, HES1, MMP7, FABP4, EPB41L4B, CCN1, 1060P11.3, TPD52L1, AHNAK2, CD24, RHOB, NT5E,
MMP1, CPA3, DUSP10, RAB31, TIAM1, GDF15, PBX3, ANXA1, PDGFRA, KRT8, KCNK1, GABRP, GLRX, ITGA6, RGS2, PDE4B, HSD17B6, TUBB2B, CHI3L1, ACTA2, TM4SF1, PEG10, HBB

Decreased expression (13):
- AKAP8 (A-kinase anchoring protein 8)
- C1S (complement C1s)
- CDH2 (cadherin 2)
- CFB (complement factor B)
- COPS7A (COP9 signalosome subunit 7A)
- CXCL13 (C-X-C motif chemokine ligand 13)
- FIS1 (fission, mitochondrial 1)
- FKBP11 (FKBP prolyl isomerase 11)
- JADE2 (jade family PHD finger 2)
- MRPS2 (mitochondrial ribosomal protein S2)
- NAT1 (N-acetyltransferase 1)
- PI3 (peptidase inhibitor 3)
- PTGES (prostaglandin E synthase)
